Organism: Homo sapiens
Source: Harmonizome dataset CMAP Signatures of Differentially Expressed Genes for Small Molecules
Set type: small molecule perturbation
Association: gene-small molecule associations by differential expression of gene following small molecule perturbation
Measurement: gene expression by microarray

Increased expression (97):
C1orf116, CLCN7, B3GNT3, DCX, PIK3CD, THOC5, GSTA1, NUP160, VCAN, KMT2A, KCNIP2, CTNS, ANGEL2, GFER, B4GALT6, STS, KLK7, ICAM1, PTPRH, RABEP2, LDAH, KIF17, NPR2, ERG28, HEMK1,
B9D2, ZNF280B, MRAS, SPATA1, IRF4, MMP11, SLC12A4, CFAP45, RAD51, MTHFR, MAP2K7, PCYT1A, IQCK, GLE1, GRM8, UGT2B15, POU2F2, CLCN6, HGFAC, SIRT4, SGCD, PPP1R7, AQP4, ACOT11, RUNX1,
FLJ21369, TDO2, CBX8, TUBA4B, SPINK5, HROB, PCK1, MAP3K7CL, FLT1, ARID1A, LY86, FGF5, PDK4, RASA3, HOXD1, CEACAM5, TAPBPL, MDM4, FH, SLC4A4, TPD52L1, RPL7, TAF1C, BCL2, C8orf44,
FKBP5, BTF3P11, H2AC14, ST8SIA3, CISH, ZEB1, TMT1A, OAS1, TMOD1, NR4A1, TCEAL2, MAPK8IP1, NFASC, KHDRBS2, BLTP1, RPS6KA6, RASGRP2, TONSL, ADPRH, GNA15, EPN1, SRSF1

Decreased expression (98):
- USP21 (ubiquitin specific peptidase 21)
- CAMKMT (calmodulin-lysine N-methyltransferase)
- ZNF768 (zinc finger protein 768)
- SCGB2A2 (secretoglobin family 2A member 2)
- KRT8P12 (keratin 8 pseudogene 12)
- YY2 (YY2 transcription factor)
- BCAS3 (BCAS3 microtubule associated cell migration factor)
- OVGP1 (oviductal glycoprotein 1)
- MICAL3 (microtubule associated monooxygenase, calponin and LIM domain containing 3)
- LRFN3 (leucine rich repeat and fibronectin type III domain containing 3)
- ALS2CL (ALS2 C-terminal like)
- MTA2 (metastasis associated 1 family member 2)
- FARP2 (FERM, ARH/RhoGEF and pleckstrin domain protein 2)
- TRPM4 (transient receptor potential cation channel subfamily M member 4)
- CTC1 (CST telomere replication complex component 1)
- DNAJC17 (DnaJ heat shock protein family (Hsp40) member C17)
- NPFFR1 (neuropeptide FF receptor 1)
- ARL14 (ARF like GTPase 14)
- P2RY6 (pyrimidinergic receptor P2Y6)
- NFIX (nuclear factor I X)
- DENND2B (DENN domain containing 2B)
- PRR15L (proline rich 15 like)
- ERMAP (erythroblast membrane associated protein (Scianna blood group))
- BTBD2 (BTB domain containing 2)
- HOXA7 (homeobox A7)
- PRPH (peripherin)
- PITPNM1 (phosphatidylinositol transfer protein membrane associated 1)
- SPEG (striated muscle enriched protein kinase)
- MLYCD (malonyl-CoA decarboxylase)
- DNAH7 (dynein axonemal heavy chain 7)
- CNIH3 (cornichon family AMPA receptor auxiliary protein 3)
- ARMC6 (armadillo repeat containing 6)
- LRRK1 (leucine rich repeat kinase 1)
- GLDC (glycine decarboxylase)
- VPS33A (VPS33A core subunit of CORVET and HOPS complexes)
- RAB36 (RAB36, member RAS oncogene family)
- MRNIP (MRN complex interacting protein)
- ETNK2 (ethanolamine kinase 2)
- SLC29A2 (solute carrier family 29 member 2)
- BAAT (bile acid-CoA:amino acid N-acyltransferase)
- AMDHD2 (amidohydrolase domain containing 2)
- RHOBTB2 (Rho related BTB domain containing 2)
- MPP3 (MAGUK p55 scaffold protein 3)
- H2AC17 (H2A clustered histone 17)
- TRIM66 (tripartite motif containing 66)
- HDAC5 (histone deacetylase 5)
- DTX2 (deltex E3 ubiquitin ligase 2)
- A1CF (APOBEC1 complementation factor)
- RPAP1 (RNA polymerase II associated protein 1)
- ELP6 (elongator acetyltransferase complex subunit 6)
- LMNB2 (lamin B2)
- RBFOX1 (RNA binding fox-1 homolog 1)
- TFEB (transcription factor EB)
- TSC22D4 (TSC22 domain family member 4)
- CNNM1 (cyclin and CBS domain divalent metal cation transport mediator 1)
- PIGQ (phosphatidylinositol glycan anchor biosynthesis class Q)
- KDM5C (lysine demethylase 5C)
- ADAT1 (adenosine deaminase tRNA specific 1)
- CENPT (centromere protein T)
- KLF3 (KLF transcription factor 3)
- MICALL2 (MICAL like 2)
- S100A9 (S100 calcium binding protein A9)
- SHROOM2 (shroom family member 2)
- DDX54 (DEAD-box helicase 54)
- TENM1 (teneurin transmembrane protein 1)
- EEF2KMT (eukaryotic elongation factor 2 lysine methyltransferase)
- RNF122 (ring finger protein 122)
- ZBTB22 (zinc finger and BTB domain containing 22)
- C8ORF60
- DNM3 (dynamin 3)
- FUT1 (fucosyltransferase 1 (H blood group))
- FBXL15 (F-box and leucine rich repeat protein 15)
- UGT8 (UDP glycosyltransferase 8)
- CNTNAP3B (contactin associated protein family member 3B)
- FBXL7 (F-box and leucine rich repeat protein 7)
- TRPC5 (transient receptor potential cation channel subfamily C member 5)
- TBC1D8B (TBC1 domain family member 8B)
- SLC39A7 (solute carrier family 39 member 7)
- KCNS3 (potassium voltage-gated channel modifier subfamily S member 3)
- OPA3 (outer mitochondrial membrane lipid metabolism regulator OPA3)
- LAX1 (lymphocyte transmembrane adaptor 1)
- MAP3K6 (mitogen-activated protein kinase kinase kinase 6)
- PALM (paralemmin)
- SAYSD1 (SAYSVFN motif domain containing 1)
- MANBA (mannosidase beta)
- NOD1 (nucleotide binding oligomerization domain containing 1)
- CHD3 (chromodomain helicase DNA binding protein 3)
- MAPK3 (mitogen-activated protein kinase 3)
- ZNF37BP (zinc finger protein 37B, pseudogene)
- POLL (DNA polymerase lambda)
- LINC00597 (long independently transcribed non-coding RNA 597)
- CES3 (carboxylesterase 3)
- KRT15 (keratin 15)
- GJA8 (gap junction protein alpha 8)
- CPNE7 (copine 7)
- GNA14 (G protein subunit alpha 14)
- DDX31 (DEAD-box helicase 31)
- FOXC1 (forkhead box C1)

Set: PHA-00745360-4559
